CPC003 HCC515 24H-vinblastine sulfate-10.0
Homo sapiens, Enrichr library LINCS L1000 Chem Pert

Set type: genes differentially expressed after treatment with a drug or compound
Resource: https://clue.io/

Up-regulated or higher (55):
CGREF1 ANKRA2 CEP76 SLC14A2 ZPBP NOSIP EPOR CPN2 ZNHIT2 RFPL2 ZNF839 PKLR DCC RGS5 C1orf35 SIKE1 ATP6V0A2 RPL18 ATP6V1C1 ZNRF4 CPNE6 NPAS2 BMP10 SLC3A2 EDA2R
CYP51A1 EIF2B3 CLDN15 POLR1HASP ZP2 C2CD5 GPX3 LINC00574 SSTR3 STK10 CYP2E1 TFDP1 C5 PLXNA1 JPT2 ARIH1 MTERF3 CPSF6 GNB5 SPINK2 SH3BP5 CLCN7 CA5BP1 CDC40 DSG2
CHRDL1 RREB1 L1CAM ZNF84 HTR5A

Down-regulated or lower (52):
ABHD2 ACRV1 ADRA1A AKAP13 AKTIP ALDH9A1 ANGPT2 ANK1 APOC4 ARID5B ASGR2 BDH2 BEX4 BRAP CASP10 CES3 CHKB CREBBP CTRB2 CYTH2 DCAF13 DRD1 DUSP3 EHD1 EPS8
FOLH1 FZD2 GLRX GNG5 GYG2 IER3IP1 IKBKE IL16 ITGB3 ITGBL1 JMJD7 KIFBP LSR MELK NFX1 NMT1 NOLC1 NR2F6 NRIP1 PAF1 PMPCA PNLIPRP2 RAI14 RETREG2 ST3GAL6
TRAM2 ZNF862
